Set: Amino Slc38A5 Inhibition-Induced Α-Cell GSE89636 1
Species: Mus musculus
Database: Enrichr library RNAseq Automatic GEO Signatures Mouse
Study: GSE89636
Set type: genes differentially expressed between conditions of a GEO RNA-seq study

Up-regulated or higher (250):
Abca8b Abcc12 Ace2 Adamts18 Add2 AF529169 Agpat4 Agt Aldh3b1 Ang Ankrd6 Anks1b Apaf1 Apoa2 Apod Arg1 Arrdc4 Arx Atcay Atp5mk Avpr1b AW551984 Basp1 Blnk Bmp3
Bnip5 C77370 Cacna2d2 Cacna2d4 Cadm1 Capn8 Cpb2 Cav2 Cbln4 Ccng1 Cd200l1 Cd59a Cdh9 Cdyl2 Chgb Chst8 Cidea Cisd3 Clec2d Clgn Clstn2 Cmya5 Cobl Col8a2 Cpt1c
Cryba2 Ctxn2 Ctxnd1 Cpn1 D430019H16Rik Dbpht2 Dclk2 Dgkb Dglucy Cit Dock11 Dpp6 Drc1 Eda2r Edil3 Edn3 Eef1a2 Ehf Elavl2 Ephx1 Erich5 Erlec1 Espnl Etfrf1 Etv1
Exoc6 F5 Fam3d Fam81a Fas Ffar4 Fgf14 Fgl2 Fstl5 Fxyd3 Galns Galnt13 Gc Gbp11 Gbp8 Gcg Gcnt4 Gfod1 Gfra1 Gfra3 Ghsr Gm10145 Gm16011 Gm5406 Gm6863
Gng2 Gpr119 Gpr179 Gpx3 Grb10 Grik4 Gstm5 Guca2a Gucy1a1 Gucy1b1 Hcar1 Hhatl Ifih1 Ifit1bl1 Igkv1-135 Ikbip Inka2 Irf1 Irx1 Irx2 Itih5 Itm2b Jchain Jph4 Kcnc2
Kcnc4 Kcnip3 Kcnj3 Kcnj6 Kcnk2 Kcnk3 Kcnq2 Klb Klhl13 Lama2 Lama3 Lsamp Lynx1 Mafb Mamld1 Map3k15 Mas1 Mctp2 Met Mgat5 Mpp2 mt-Co3 Ncam2 Ndrg4 Ndst4
Neb Nefm Nek8 Nrxn2 Nsg2 Nudt11 Nxph1 Nyap1 Ocrl Olfm3 Onecut2 Oxtr Pam Pcp4l1 Pde8b Pdgfd Pdk4 Peg10 Perm1 Pik3c2g Pla2g2d Pld1 Plekhb1 Rbp4 Pou3f4
Pou6f2 Ppfia2 Prox1 Prrg3 Psrc1 Ptprd Ptprg Rab3c Rad18 Rbm11 Rbm24 Rbms3 Rcn1 Rerg Rfx5 Rhbdl1 RP23-253I14.4 Rragb Scg3 Schip1 Scin Scn3a Scn3b Sdc2 Sema3e
Sema4g Serpind1 Serpine2 Serping1 Sertad4b Sftpd Sgce Sh3bgr Shisal1 Slc25a53 Slc2a3 Slc38a5 Slc41a2 Smarca1 Sorcs1 Spock3 Sst Sstr2 St3gal6 Stac Stard5 Stx4a Stxbp5l Sv2b Swi5
Syt1 Syt16 Sytl2 Tap1 Tent5d Tesc Thsd7a Tmsb15b1 Tmsb15l Tnfaip8l3 Tro Tspan7 Tspan8 Ttr Ugt2b34 Ugt8a Upp1 Vwde Wfdc16 Wipf3 Wnk3 Zfhx4 Zfp395 Zmat1 Zwint

Down-regulated or lower (250):
Abcc3, Acly, Acta1, Actn1, Adarb1, Adgra3, Adipor2, Agrn, Ajuba, Aldh9a1, Amd1, Angptl7, Ano1, Anxa3, Apol7a, Arhgdig, Asb11, Asic1, Aspn, Atp8a1, BC021767, BC068281, Bok, Bspry, C1rl,
Ca9, Cachd1, Casr, Cckar, Ccnd2, Cdc42ep1, Cdhr18, Ceacam1, Chadl, Chrd, Chst11, Chst2, Clic6, Clstn1, Clu, Cmtm8, Cntnap2, Col14a1, Ctse, Cxadr, D130043K22Rik, Dapk2, Dcbld1, Dhcr24, Dhx32,
Dlgap1, Dmbt1, Duox2, Edaradd, Eef2k, Egflam, Eif2ak3, Elovl5, Emp2, Endod1, Entpd2, Epha1, Epha2, Ephb6, Erbb3, Fgd3, Fhdc1, Foxq1, Foxred2, Fzd4, Gad1, Galnt14, Gamt, Gata4, Gcgr,
Gdpd1, Gdpd5, Gjb2, Gls2, Gm13136, Gm14387, Gp5, Gpr161, Gpt2, Grin1, Heatr1, Heyl, Hmgcs2, Hspb1, Idi1-ps1, Ier5, Ifrd1, Igf2, Igsf23, Igsf9, Itga6, Itgb4, Itpr2, Itprid2, Ivl,
Jag2, Kalrn, Kat14, Kcna2, Kcnab3, Kcnf1, Kcnh1, Kcnj12, Kcnj15, Kcnq1, Kdm2b, Klhl23, Mafa, Klrg2, Krt18, Krt19, Krt20, Krt23, Krt8, Lad1, Lamb3, Lgalsl, Lingo3, Lrrc10b, Lrrc8e,
Macc1, Mapk13, Mapkapk3, Marchf3, Mat2a, Matn2, Mboat1, Mcam, Mgll, Mmp15, Mospd1, Mpzl2, Mroh2a, Mtss2, Muc1, Myo5b, Myo5c, Necab2, Nefh, Nell1, Nes, Nfe2l3, Npr1, Nptxr, Ntn1,
Ntrk2, Ocln, Opn3, Ovol2, Pacc1, Pacsin3, Papss2, Pard6b, Pdcl, Pde2a, Pdf, Pdlim5, Ggt1, Piga, Pik3c2b, Pitpnm3, Plpp2, Plppr1, Plxnd1, Pm20d2, Pogk, Ptf1a, Ptpn11, Pwp2, Pxylp1,
Rab11fip5, Rab6b, Rasd1, Rasgrf1, Reg1, Reg3b, Reg3g, Relt, Retsat, Rhoq, Rhpn2, Rin1, Rnd1, Rnf150, Rnf227, Rtn4, Sdc1, Sec14l1, Sema7a, Serinc2, Serpinb1a, Serpinb6b, Sfn, Sgcz, Sgpl1,
Sh2d4a, Sh3pxd2a, Shisa4, Shroom4, Siah2, Sir2l1, Slc12a5, Slc1a4, Slc35f5, Slc38a3, Slc6a9, Slco2b1, Smad3, Sntb1, Snx30, Snx5, Sowaha, Spink1, Spns2, St6galnac2, St8sia1, Synj2, Tafa1, Tcf24, Tcim,
Tead2, Tes, Tff2, Tgfa, Tinagl1, Tmem229b, Tmem97, Tpt1-ps5, Trim16, Trpv6, Tspan1, Uck2, Unc5b, Ush2a, Usp31, Vcp-rs, Vdr, Vill, Vnn1, Vsig2, Vstm2l, Vtn, Zc3h3, Zfp1003, Zfp872
